# linc1418 experiment 102

Organism: Mus musculus
Source: LncRNA2Target, expression changes after lncRNA knockdown or overexpression

Genes that go up (25):
4933432I09Rik 6030442H21Rik Bpifa5 C3 Cd3e Cfhr4 Chst11 Cyp2d9 Fam246a Gpr146 Mmp13 Ocstamp Or51a8 Or51g2 Or52b3 Or52e8b Pitx3 Sdk2 Sox21 Tat Tmc8 Vash1 Vmn1r201 Xcr1 Zfhx2os

Genes that go down (32):
Opa3 Akirin1 Mrpl45 Sec14l2 Ap3s2 Adss Gpd2 Glrx5 Commd7 Zfp518a Lrch2 Fastkd2 Cenatac Rgl2 Trub1 Safb2 Pcnp Fbxo25 Ankrd27 Rnf121 Thpo Orc2 Cfap418 Impa1 Suz12
Afg1l Uso1 Nphp1 Imp3 Syngr2 Faxc Rtf2
